Organism: Homo sapiens
Source: Harmonizome dataset Tahoe Therapeutics Tahoe 100M Perturbation Atlas
Set type: drug perturbation
Association: gene-drug perturbation associations by differential expression of gene following drug perturbation
Measurement: gene expression by RNA-seq

Increased expression (100):
TOP2A GOLGA4 TAF1D TPX2 RSRC2 HSP90AA1 NAP1L1 P4HB RPL23 CENPF NAMPT RPL26 RPS17 SRP54 RBM39 ANLN PTMA RPS12 NPM1 CKAP2 NOP58 MIS18BP1 HELZ EEF2 SREK1
DIAPH3 RPL37A RAB33B RPL7 TXNRD1 SLC2A3 SET RPLP2 NUCKS1 HMGB2 HSP90AB1 RPL12 ARL6IP1 HNRNPU ANKRD37 CKAP5 SMC4 NACA MKI67 RPL9 RPS3 KIF5B STAT1 APOLD1 KIF20B
EIF2S2 RPL11 MORF4L2 FXR1 HNRNPH1 TPR RBPJ PNN RPL35 GARS1 BRD8 RPS6 FAM13A APLP2 PJA2 DLGAP5 RPLP1 SUCO DERA PHIP CHD1 NUP58 RPL32 TM9SF2 AHCTF1
MMAB RPS27A RPS8 PRC1 PRP4K EPRS1 RPS2 CKAP2L NONO PCBP2 HMMR LCORL DDIT4 ZC3H15 ANXA1 RPL17-C18orf32 TPM3 PPIL4 HP1BP3 RACK1 HJURP CKS2 BAZ2A AURKA RPL5

Decreased expression (100):
GAPDH, FNDC3B, LDHA, DST, HMGA2, PALM2AKAP2, CD44, PHLDB2, IMMP2L, FMNL2, PLOD2, AHNAK, ZC3HAV1, ZBTB20, UACA, MTHFD1L, KCNMA1, TPT1, POTEF, SVIL, TMSB10, SLC38A2, N4BP2L2, ZSWIM6, PKM,
ANGPTL4, RAI14, SERPINE2, FMN1, PITPNC1, PRKCA, MACF1, AGAP1, ERC2, SH3KBP1, UBE2E2, ITGA2, SLC25A37, SMYD3, FTH1, ANXA2, FLNB, ATM, LRRFIP1, NALCN, AKAP13, PRSS23, DPYD, SMURF2, NEDD4,
NT5E, RIGI, PRR16, OSMR, ERBIN, MAP1B, MAP4K4, ATXN1, BMPR2, THSD4, PODXL, TANC2, SEMA3C, SAMD4A, PMEPA1, ANKRD11, DDX60, PCED1B, SMAD3, FNDC3A, EGFR, TBC1D8, ABTB2, LOC112694756, BRIP1,
AEBP2, DLGAP4, AKT3, RNF213, ENO2, DCBLD2, SEMA4B, TM4SF1, LMO7, AKAP12, ACTG1, BIRC6, ERO1A, ABR, INTS6, CD55, GPC6, TRIO, SPOCK1, BICD1, SASH1, MYOF, SOD2, ENO1, NAV3

Gene set: Verteporfin_SW 1271
Verteporfin perturbation in SW 1271 cell line (Tahoe Therapeutics)
